Gene list: Iloperidone
Species: Homo sapiens
Database: Enrichr library LINCS L1000 Chem Pert Consensus Sigs
Set type: genes differentially expressed after treatment with a drug or compound
Resource: https://maayanlab.cloud/sigcom-lincs/#/Download

Up-regulated or higher (247):
HSD11B1, CLIC4, AZGP1, FDPS, CXCL11, MTERF3, MGST3, AKAP7, TGFBR2, CRYAB, PVALB, LSS, MINPP1, S100A7, LGALS1, IFI30, TBX3, PNPLA3, TACSTD2, KLK6, GALC, KCNN2, CHMP4A, KLK7, FSTL1,
LAT2, NSDHL, EXPH5, CST3, HOXB2, LPIN1, FLRT3, PANK3, FDFT1, PROM1, TFF3, FGFR3, CTSZ, VOPP1, RCBTB1, CDS1, TAF15, GAL, MYH10, PDHX, DPYSL2, COX16, VSNL1, DFFB, SRPX,
PEX14, PXMP2, CRYBG1, LEPR, CLTC, ZNF185, ADH5, VCAN, TGM2, CCNA2, NREP, SFRP1, MFAP2, PTGS1, SLC25A24, TXNIP, MAOB, ACSL3, SSB, CELSR2, CEBPA, NT5E, RDH11, MRPS16, REG1B,
TNS3, ADIPOQ, MSMO1, LMNB1, NOTCH1, NMI, NPTX2, NSD2, ABCD3, MACF1, CCDC88A, KLK10, TIA1, IRF8, ATP2A2, NPC2, RAB2A, FLNC, ERBB2, IDI1, SEMA3F, AHR, LIPG, SKP2, SQLE,
PCF11, KLHL23, ADGRA3, CSF2RB, ELOVL6, SLC2A6, NCAPD3, LTBP1, NR2F1, AASDHPPT, EHD2, NFE2L3, ACSL1, INSIG1, ACAT2, S100A8, ID4, CACNA1A, IRAK1, RNF128, CD36, HMG20B, ALOX15B, FABP7, ZC3H13,
CTSS, EFNB2, CD200, ERG28, DHRS2, MAN1A2, POLR2L, ZNF22, LDLR, LRP2, GPX1, ME1, KCNJ16, FADS2, ANXA2, BMP4, TMEM97, PDLIM4, HOXA10, DCHS1, TUBB6, MTCL1, RRS1, ENOPH1, TRAPPC3,
ITGB2, PTPRE, KDELR3, SCD, SVIL, RHOBTB1, ACO1, CYP51A1, BASP1, NOTCH2, CLCN3, FABP5, GSTP1, ACACA, DHCR24, CX3CR1, ZNF318, RBP1, SPON1, OLFML3, NXN, TCF4, NUSAP1, PTPN1, HOPX,
TBC1D4, CETN2, ZFP36L1, PLIN1, KLHL20, PDE4A, NEFH, KRT14, KIF1A, TUBA1A, TJP2, RBX1, MBOAT7, DBI, PPP1R3C, FADS1, FMOD, ECM1, EBP, HMGCS1, SRGAP2, SMC3, RO60, ACYP1, S100A6,
NMU, TST, IGF2BP3, CTSH, MEIS1, DOK5, ALDOC, MDFIC, LEF1, TMEM158, CELSR1, HMGB1, MGAT2, FLNA, SLCO4A1, HSD17B7, PSRC1, IGFBP4, TYROBP, GAS6, CTNND1, SORD, EMP3, HPGD, HOXB6,
SLC43A3, PGM3, LARP4, RRBP1, SC5D, HMGCR, COQ2, SST, LAMP5, KANK1, PRC1, TMEM267, LAP3, PRDX4, GLUD1, FCGRT, QPRT, WSB1, MMD, CAPG, EDEM3, PRKAR2B

Down-regulated or lower (244):
SGCE JUNB PDE1A PSCA TREM1 ICA1 EIF4B BPI WDR45B PDGFRA IL6 PLAAT4 CFH RTN1 EIF3H AGAP1 ITM2A SIX3 MYO5C ATF3 SCNN1B AKR1C2 CRISP3 FXR1 MYCBP
LETMD1 BTG1 OSER1 GPM6A CEACAM8 ENPP4 EYA1 SHC1 AFP CHL1 PTPRH DDIT3 UAP1 MCOLN1 CLINT1 ARPP19 IGLL1 STK17A F5 PLS3 GMDS EIF3G STOM PCSK1N EEIG1
ROBO1 PLXDC1 CHAC1 COL3A1 POLG2 P4HB GALNT10 HLA-C KLF2 AKR1C3 PSMB9 TBCA CLEC3B USP7 GPM6B EPHX1 NLGN4X RSL24D1 RBM3 PELO NDRG1 NCK1 CCN5 CBX4 GIMAP6
PCDH9 ACTA2 KLF4 GRAMD2B KLF9 P2RX5 CALCOCO2 SERPINB1 TENT5C CIAO3 PAK1 FBLN5 INSR MKNK2 POLR2H IFI27 CCNB1 COL21A1 PDE10A NAALADL1 VDAC1 GFOD1 CAMLG HMOX1 MS4A3
PDZD8 ERAP1 JUN ADRB2 TNFAIP3 VLDLR ERGIC3 GCH1 ABLIM1 PTX3 SAT1 LIN7A CLU RAB40B CSGALNACT1 AKR1B10 SELENOP ASPN ABCA8 TIMM9 CD96 VPS51 METRN SFRP4 MERTK
GLUL DDIT4 GPR88 DEFA4 ZBTB16 BPHL CCDC47 HOMER1 KIT CAST CSTA S100P ETV5 UGDH ELANE APOH CIRBP NTRK2 ELF3 GANAB HLA-B SLPI SPINK1 ADGRF5 CCL21
ALB DDB2 ORM1 ZFAND1 NSA2 SORL1 FOSB JAM3 PDE8B GPC3 HAL CYP1B1 GYG1 MCL1 APOB CR2 AZU1 PLEKHF1 ISG20 CLGN SSBP2 CCNL1 BSCL2 VEGFA IMPDH2
MEP1A TFPI2 POLD4 EEF1A2 CLNS1A TSPAN7 RARRES1 ABCC5 CADM1 KYNU STAR MYLIP WDR13 GRB7 LIF ASNS SULT1C2 RCAN1 CRIP2 APOA1 TOX PRTN3 GOLGA8A CLDN4 AKR1C1
TENT5A ABCG2 BCR SERINC5 PLPP2 MMP9 BRD2 EIF3E RRP12 GSTA1 CPT1A ANO3 EGR3 FYB1 HEY1 FGFR1 PENK DPYSL3 RPA3 PTP4A1 CD69 GREM1 ZMAT3 DEPTOR CAMP
JMJD6 TPD52L1 CHPT1 GPI BEX3 CA2 CP MTUS1 ADH1B SCN3A APOC3 AKAP12 IFRD1 CYFIP2 GULP1 ZNF331 CTSG FGF13 RNASE3
